Organism: Homo sapiens
Source: Harmonizome dataset NIBR DRUG-seq U2OS MoA Box Gene Expression Profiles
Set type: drug perturbation
Association: gene-drug perturbation associations by differential expression of gene following drug perturbation
Measurement: gene expression by RNA-seq

Increased expression (5):
CST3, APRT, MCM4, NDUFS4, YBX1

Decreased expression (1):
UBAP2

Gene list: CC-09-YG11_0.1uM
Dose=0.1uM, BPKDi, Protein Kinase D (PKD) Inhibitors targeting PRKD1, PRKD3, PRKD2 (Novartis, 46901383)
Link: https://pubchem.ncbi.nlm.nih.gov/compound/46901383
